# GSE111247 2 V 3 TEMOZOLOMIDE HUMAN

Organism: Homo sapiens
Source: Enrichr library RummaGEO DrugPerturbations 2025
Set type: genes differentially expressed after treatment with a drug or compound
Resource: https://rummageo.com/

Up-regulated or higher (124):
ACOD1 ACOT1 ACP4 ACSS1 AGPAT1 ARFIP2 ARHGAP1 ASCC2 ATF6B ATP1A4 ATP5MC2 BANF1 BET1L CARD11 CBY1 CD2BP2 CD99L2 CDK16 CHI3L1 CHPF2 CMTR1 COPS6 DCTN1 DDX39B DDX41
DES DHDDS DHX16 DTX3 ERI3 FGF23 FLCN GAPDH GBA1 GCN1 GET3 GMPPA GNPDA1 GPKOW GPR108 HDAC3 HLA-F HOXB5 HSD17B10 IDH3G IFITM5 INPPL1 KCTD19 KDELR1 KIAA0319L
KLHDC3 KLHL18 KLK1 LAS1L LGALS9C LMAN2 MAST3 MDH2 MFN2 MROH2A MYG1 MYL6 NAGK NAPSA NAT9 NCKAP5L NECAP2 NUP93 PABPN1 PEF1 PIGO PKM PLCG1 PLEKHG2 PMPCA
PNKD POLR2A PRPF8 PSENEN PSMB3 PSMB4 PSMB6 PSMF1 PTGES2 PTPRA RAB5C RBM4 RNF40 RPS3 RTN4RL1 RUSF1 SF3B2 SKIC2 SLC39A7 SLC61A1 SNRNP200 SOAT2 SSX1 ST3GAL4 SYVN1
TBC1D13 THOC5 TMED9 TMEM141 TMEM222 TNFSF11 TPD52L2 TPTE2 TRAPPC4 TSPAN15 TSR2 TUBA1B TUBA1C TUFM TXN2 UBA52 UBB UBC UCP2 UNC45B USP5 VAC14 YKT6 ZBTB48

Down-regulated or lower (150):
- COMMD2 (COMM domain containing 2)
- PTPN12 (protein tyrosine phosphatase non-receptor type 12)
- OLA1 (Obg like ATPase 1)
- NUDT15 (nudix hydrolase 15)
- HAT1 (histone acetyltransferase 1)
- GABPA (GA binding protein transcription factor subunit alpha)
- C5orf15 (chromosome 5 open reading frame 15)
- SRSF1 (serine and arginine rich splicing factor 1)
- LBR (lamin B receptor)
- CENPH (centromere protein H)
- GDI2 (GDP dissociation inhibitor 2)
- UBE2K (ubiquitin conjugating enzyme E2 K)
- FBXO5 (F-box protein 5)
- RAD54B (RAD54 homolog B)
- PRKRA (protein activator of interferon induced protein kinase EIF2AK2)
- THAP5 (THAP domain containing 5)
- HDGFL3 (HDGF like 3)
- CSE1L (chromosome segregation 1 like)
- SPPL2A (signal peptide peptidase like 2A)
- PSMG2 (proteasome assembly chaperone 2)
- PRPS2 (phosphoribosyl pyrophosphate synthetase 2)
- SGPP1 (sphingosine-1-phosphate phosphatase 1)
- KIF2A (kinesin family member 2A)
- TAF1D (TATA-box binding protein associated factor, RNA polymerase I subunit D)
- CKAP2 (cytoskeleton associated protein 2)
- METTL4 (methyltransferase 4, N6-adenosine)
- POLK (DNA polymerase kappa)
- UBE2A (ubiquitin conjugating enzyme E2 A)
- TOP2A (DNA topoisomerase II alpha)
- DESI2 (desumoylating isopeptidase 2)
- KNL1 (kinetochore scaffold 1)
- PPIG (peptidylprolyl isomerase G)
- THAP9 (THAP domain containing 9)
- DEK (DEK proto-oncogene)
- NPW (neuropeptide W)
- CENPE (centromere protein E)
- NEMF (nuclear export mediator factor)
- EIF5B (eukaryotic translation initiation factor 5B)
- CDKN1B (cyclin dependent kinase inhibitor 1B)
- RNF138 (ring finger protein 138)
- SLK (STE20 like kinase)
- ANKRD26 (ankyrin repeat domain 26)
- SRP9 (signal recognition particle 9)
- TRMT1L (tRNA methyltransferase 1L)
- PHF14 (PHD finger protein 14)
- SASS6 (SAS-6 centriolar assembly protein)
- USP21 (ubiquitin specific peptidase 21)
- SLC36A4 (solute carrier family 36 member 4)
- CTAG1A (cancer/testis antigen 1A)
- ISOC1 (isochorismatase domain containing 1)
- C1GALT1 (core 1 synthase, glycoprotein-N-acetylgalactosamine 3-beta-galactosyltransferase 1)
- TMPO (thymopoietin)
- ZNF682 (zinc finger protein 682)
- TAF9B (TATA-box binding protein associated factor 9b)
- PPP4R3A (protein phosphatase 4 regulatory subunit 3A)
- LYPLA1 (lysophospholipase 1)
- CAPZA2 (capping actin protein of muscle Z-line subunit alpha 2)
- PARPBP (PARP1 binding protein)
- CKAP2L (cytoskeleton associated protein 2L)
- COPS2 (COP9 signalosome subunit 2)
- MZT1 (mitotic spindle organizing protein 1)
- TRMT10C (tRNA methyltransferase 10C, mitochondrial RNase P subunit)
- CHODL (chondrolectin)
- PAIP1 (poly(A) binding protein interacting protein 1)
- NCAPG (non-SMC condensin I complex subunit G)
- ARHGAP11A (Rho GTPase activating protein 11A)
- UBE3A (ubiquitin protein ligase E3A)
- DNAJC15 (DnaJ heat shock protein family (Hsp40) member C15)
- YWHAQ (tyrosine 3-monooxygenase/tryptophan 5-monooxygenase activation protein theta)
- NSA2 (NSA2 ribosome biogenesis factor)
- FANCM (FA complementation group M)
- KIF11 (kinesin family member 11)
- ZNF326 (zinc finger protein 326)
- GCSH (glycine cleavage system protein H)
- DNAJA1 (DnaJ heat shock protein family (Hsp40) member A1)
- SUZ12 (SUZ12 polycomb repressive complex 2 subunit)
- GLO1 (glyoxalase I)
- HECTD2 (HECT domain E3 ubiquitin protein ligase 2)
- UCHL5 (ubiquitin C-terminal hydrolase L5)
- RBAK-RBAKDN (RBAK-RBAKDN readthrough)
- RNF11 (ring finger protein 11)
- TEDDM1 (transmembrane epididymal protein 1)
- EIF1AX (eukaryotic translation initiation factor 1A X-linked)
- TMEM33 (transmembrane protein 33)
- FOXN2 (forkhead box N2)
- KIF15 (kinesin family member 15)
- HNRNPD (heterogeneous nuclear ribonucleoprotein D)
- ETNK1 (ethanolamine kinase 1)
- PSMA1 (proteasome 20S subunit alpha 1)
- RAD21 (RAD21 cohesin complex component)
- H3C7 (H3 clustered histone 7)
- ITIH2 (inter-alpha-trypsin inhibitor heavy chain 2)
- CYB5R4 (cytochrome b5 reductase 4)
- TMX3 (thioredoxin related transmembrane protein 3)
- MPZL2 (myelin protein zero like 2)
- PSIP1 (PC4 and SRSF1 interacting protein 1)
- NOL11 (nucleolar protein 11)
- GEN1 (GEN1 structure-specific endonuclease)
- HAUS3 (HAUS augmin like complex subunit 3)
- SYPL1 (synaptophysin like 1)
- WASL (WASP like actin nucleation promoting factor)
- GTF2F2 (general transcription factor IIF subunit 2)
- BLM (BLM RecQ like helicase)
- CDK14 (cyclin dependent kinase 14)
- SRPK1 (SRSF protein kinase 1)
- STMP1 (short transmembrane mitochondrial protein 1)
- USP12 (ubiquitin specific peptidase 12)
- RWDD4 (RWD domain containing 4)
- MINPP1 (multiple inositol-polyphosphate phosphatase 1)
- PPP4R3B (protein phosphatase 4 regulatory subunit 3B)
- GLMN (glomulin)
- HDAC2 (histone deacetylase 2)
- DIS3 (DIS3 exosome endoribonuclease and 3'-5' exoribonuclease)
- RO60 (Ro60, Y RNA binding protein)
- TAF7 (TATA-box binding protein associated factor 7)
- NOL7 (nucleolar protein 7)
- LY6G6C (lymphocyte antigen 6 family member G6C)
- TMED5 (transmembrane p24 trafficking protein 5)
- RAB33B (RAB33B, member RAS oncogene family)
- CEP78 (centrosomal protein 78)
- CSNK1G3 (casein kinase 1 gamma 3)
- SNX16 (sorting nexin 16)
- RCAN2 (regulator of calcineurin 2)
- ARL11 (ARF like GTPase 11)
- CEP57L1 (centrosomal protein 57 like 1)
- UBE2D2 (ubiquitin conjugating enzyme E2 D2)
- CEP57 (centrosomal protein 57)
- PSMC6 (proteasome 26S subunit, ATPase 6)
- TMEM65 (transmembrane protein 65)
- CYCS (cytochrome c, somatic)
- ARTN (artemin)
- SEPTIN7 (septin 7)
- CASP3 (caspase 3)
- OR11G2 (olfactory receptor family 11 subfamily G member 2)
- DCUN1D1 (defective in cullin neddylation 1 domain containing 1)
- PNPT1 (polyribonucleotide nucleotidyltransferase 1)
- ZNF43 (zinc finger protein 43)
- ERI1 (exoribonuclease 1)
- MAP3K7 (mitogen-activated protein kinase kinase kinase 7)
- TFAM (transcription factor A, mitochondrial)
- UACA (uveal autoantigen with coiled-coil domains and ankyrin repeats)
- PPM1B (protein phosphatase, Mg2+/Mn2+ dependent 1B)
- TASOR (transcription activation suppressor)
- PTGES3 (prostaglandin E synthase 3)
- IQCF3 (IQ motif containing F3)
- GNG10 (G protein subunit gamma 10)
- MICU2 (mitochondrial calcium uptake 2)
- NUP54 (nucleoporin 54)
- MCTS1 (MCTS1 re-initiation and release factor)
- BCAP29 (B cell receptor associated protein 29)

Study: GSE111247
